Organism: Homo sapiens
Source: Harmonizome dataset CMAP Signatures of Differentially Expressed Genes for Small Molecules
Set type: small molecule perturbation
Association: gene-small molecule associations by differential expression of gene following small molecule perturbation
Measurement: gene expression by microarray

Increased expression (100):
- FBXL7 (F-box and leucine rich repeat protein 7)
- SSBP2 (single stranded DNA binding protein 2)
- SH2D2A (SH2 domain containing 2A)
- NR4A2 (nuclear receptor subfamily 4 group A member 2)
- EPAS1 (endothelial PAS domain protein 1)
- AVPI1 (arginine vasopressin induced 1)
- SLC35C1 (solute carrier family 35 member C1)
- AKAP12 (A-kinase anchoring protein 12)
- CREM (cAMP responsive element modulator)
- CXCL2 (C-X-C motif chemokine ligand 2)
- ATP6V1D (ATPase H+ transporting V1 subunit D)
- HPS1 (HPS1 biogenesis of lysosomal organelles complex 3 subunit 1)
- AQP3 (aquaporin 3 (Gill blood group))
- RHOH (ras homolog family member H)
- SAPCD1 (suppressor APC domain containing 1)
- SHOX2 (SHOX homeobox 2)
- CD55 (CD55 molecule (Cromer blood group))
- CBL (Cbl proto-oncogene)
- LYPD3 (LY6/PLAUR domain containing 3)
- AKR1C2 (aldo-keto reductase family 1 member C2)
- TCF3 (transcription factor 3)
- HSF1 (heat shock transcription factor 1)
- PMS2P4 (PMS1 homolog 2, mismatch repair system component pseudogene 4)
- C5 (complement C5)
- SPARC (secreted protein acidic and cysteine rich)
- RTN1 (reticulon 1)
- RPH3AL (rabphilin 3A like (without C2 domains))
- PHLDB1 (pleckstrin homology like domain family B member 1)
- SH2D3A (SH2 domain containing 3A)
- ARTN (artemin)
- PRF1 (perforin 1)
- PIK3R4 (phosphoinositide-3-kinase regulatory subunit 4)
- SYT2 (synaptotagmin 2)
- IL6 (interleukin 6)
- GPRC5A (G protein-coupled receptor class C group 5 member A)
- MEG3 (maternally expressed 3)
- SETD1A (SET domain containing 1A, histone lysine methyltransferase)
- SELENOP (selenoprotein P)
- TAF6L (TATA-box binding protein associated factor 6 like)
- CEMIP (cell migration inducing hyaluronidase 1)
- HBEGF (heparin binding EGF like growth factor)
- PMP22 (peripheral myelin protein 22)
- MUC5AC (mucin 5AC, oligomeric mucus/gel-forming)
- WHRN (whirlin)
- RPS3A (ribosomal protein S3A)
- EDNRA (endothelin receptor type A)
- RPL23AP32 (ribosomal protein L23a pseudogene 32)
- SMOX (spermine oxidase)
- TBL1X (transducin beta like 1 X-linked)
- BMP2 (bone morphogenetic protein 2)
- PCNX1 (pecanex 1)
- BRINP2 (BMP/retinoic acid inducible neural specific 2)
- AURKA (aurora kinase A)
- ABCA1 (ATP binding cassette subfamily A member 1)
- CPM (carboxypeptidase M)
- ITPR1 (inositol 1,4,5-trisphosphate receptor type 1)
- STC1 (stanniocalcin 1)
- ZNF41 (zinc finger protein 41)
- KRT17 (keratin 17)
- SLC7A5 (solute carrier family 7 member 5)
- IL11 (interleukin 11)
- DGKE (diacylglycerol kinase epsilon)
- PHF20L1 (PHD finger protein 20 like 1)
- ALPG (alkaline phosphatase, germ cell)
- TRIM29 (tripartite motif containing 29)
- GALR3 (galanin receptor 3)
- PTGES (prostaglandin E synthase)
- PDE4B (phosphodiesterase 4B)
- PITPNC1 (phosphatidylinositol transfer protein cytoplasmic 1)
- OSGIN2 (oxidative stress induced growth inhibitor family member 2)
- S100P (S100 calcium binding protein P)
- SOS2 (SOS Ras/Rho guanine nucleotide exchange factor 2)
- GPSM3 (G protein signaling modulator 3)
- TGFB2 (transforming growth factor beta 2)
- B4GALT1 (beta-1,4-galactosyltransferase 1)
- BCL2A1 (BCL2 related protein A1)
- MMP11 (matrix metallopeptidase 11)
- RSPH14 (radial spoke head 14 homolog)
- ARNT2 (aryl hydrocarbon receptor nuclear translocator 2)
- CTH (cystathionine gamma-lyase)
- AKT3 (AKT serine/threonine kinase 3)
- PTP4A1 (protein tyrosine phosphatase 4A1)
- DMBT1 (deleted in malignant brain tumors 1)
- IL33R (interleukin 33 receptor)
- RAPGEF2 (Rap guanine nucleotide exchange factor 2)
- MAP7 (microtubule associated protein 7)
- NEBL (nebulette)
- ISG20 (interferon stimulated exonuclease gene 20)
- COL4A6 (collagen type IV alpha 6 chain)
- TNC (tenascin C)
- ARHGEF4 (Rho guanine nucleotide exchange factor 4)
- GRAMD1B (GRAM domain containing 1B)
- CSF1 (colony stimulating factor 1)
- PTGS2 (prostaglandin-endoperoxide synthase 2)
- PTHLH (parathyroid hormone like hormone)
- TFPI2 (tissue factor pathway inhibitor 2)
- DUSP1 (dual specificity phosphatase 1)
- SERPINB3 (serpin family B member 3)
- BCL2L2 (BCL2 like 2)
- PMS2P3 (PMS1 homolog 2, mismatch repair system component pseudogene 3)

Decreased expression (98):
- SOX30 (SRY-box transcription factor 30)
- CNTLN (centlein)
- SLC6A20 (solute carrier family 6 member 20)
- ASAP1-IT1 (ASAP1 intronic transcript 1)
- MYO1F (myosin IF)
- PLEKHB1 (pleckstrin homology domain containing B1)
- CISH (cytokine inducible SH2 containing protein)
- KLF2 (KLF transcription factor 2)
- H2AC11 (H2A clustered histone 11)
- CCNA1 (cyclin A1)
- PRPH (peripherin)
- TMEM131L (transmembrane 131 like)
- SLC22A1 (solute carrier family 22 member 1)
- CCN2 (cellular communication network factor 2)
- ERCC4 (ERCC excision repair 4, endonuclease catalytic subunit)
- CARD9 (caspase recruitment domain family member 9)
- CCN1 (cellular communication network factor 1)
- SCUBE3 (signal peptide, CUB domain and EGF like domain containing 3)
- YY2 (YY2 transcription factor)
- C8ORF60
- OLFML2A (olfactomedin like 2A)
- GCNT2 (glucosaminyl (N-acetyl) transferase 2 (I blood group))
- SMAD7 (SMAD family member 7)
- KBTBD11 (kelch repeat and BTB domain containing 11)
- CTSO (cathepsin O)
- LIG4 (DNA ligase 4)
- MT1M (metallothionein 1M)
- FER (FER tyrosine kinase)
- EHF (ETS homologous factor)
- IQSEC2 (IQ motif and Sec7 domain ArfGEF 2)
- FILIP1L (filamin A interacting protein 1 like)
- ANXA2P1 (annexin A2 pseudogene 1)
- AMT (aminomethyltransferase)
- CCDC198 (coiled-coil domain containing 198)
- RAB3IL1 (RAB3A interacting protein like 1)
- TNFSF12 (TNF superfamily member 12)
- FAM131B (family with sequence similarity 131 member B)
- LOC202181
- ADRB2 (adrenoceptor beta 2)
- GNA13 (G protein subunit alpha 13)
- PDE6C (phosphodiesterase 6C)
- MRPL44 (mitochondrial ribosomal protein L44)
- HP1BP3 (heterochromatin protein 1 binding protein 3)
- ADGRB2 (adhesion G protein-coupled receptor B2)
- NUDT6 (nudix hydrolase 6)
- TMEM156 (transmembrane protein 156)
- ADGRG2 (adhesion G protein-coupled receptor G2)
- LRP5L (LDL receptor related protein 5 like (pseudogene))
- SNAI2 (snail family transcriptional repressor 2)
- TAF15 (TATA-box binding protein associated factor 15)
- TSNAXIP1 (translin associated factor X interacting protein 1)
- GPR3 (G protein-coupled receptor 3)
- PAK3 (p21 (RAC1) activated kinase 3)
- OR1G1 (olfactory receptor family 1 subfamily G member 1)
- CHRNB1 (cholinergic receptor nicotinic beta 1 subunit)
- NPY1R (neuropeptide Y receptor Y1)
- ZNF711 (ZFX family zinc finger ZNF711)
- KRT8P12 (keratin 8 pseudogene 12)
- FAM110B (family with sequence similarity 110 member B)
- SENP2 (SUMO specific peptidase 2)
- SLC4A8 (solute carrier family 4 member 8)
- FBXW7 (F-box and WD repeat domain containing 7)
- SCN1B (sodium voltage-gated channel beta subunit 1)
- H1-3 (H1.3 linker histone, cluster member)
- ADAMTS3 (ADAM metallopeptidase with thrombospondin type 1 motif 3)
- KRT34 (keratin 34)
- PIGZ (phosphatidylinositol glycan anchor biosynthesis class Z (Gwada blood group))
- H2AC16 (H2A clustered histone 16)
- ZSCAN2 (zinc finger and SCAN domain containing 2)
- MX1 (MX dynamin like GTPase 1)
- RAPGEFL1 (Rap guanine nucleotide exchange factor like 1)
- GBX2 (gastrulation brain homeobox 2)
- CYP39A1 (cytochrome P450 family 39 subfamily A member 1)
- KDM8 (lysine demethylase 8 (putative))
- CIRSR (corepressor of RBPJ and splicing regulator)
- PUS7L (pseudouridine synthase 7 like)
- USP20 (ubiquitin specific peptidase 20)
- ZNF385D (zinc finger protein 385D)
- TBC1D8B (TBC1 domain family member 8B)
- PAIP2B (poly(A) binding protein interacting protein 2B)
- CDK6 (cyclin dependent kinase 6)
- CHST8 (carbohydrate sulfotransferase 8)
- SYNGR3 (synaptogyrin 3)
- NTF3 (neurotrophin 3)
- CGA (glycoprotein hormones, alpha polypeptide)
- B4GALNT1 (beta-1,4-N-acetyl-galactosaminyltransferase 1)
- BAG3 (BAG cochaperone 3)
- PLAC8 (placenta associated 8)
- ARHGEF28 (Rho guanine nucleotide exchange factor 28)
- KIAA1549L (KIAA1549 like)
- KIAA0513 (KIAA0513)
- RAI14 (retinoic acid induced 14)
- ATP10D (ATPase phospholipid transporting 10D (putative))
- DIPK1A (divergent protein kinase domain 1A)
- PDZK1 (PDZ domain containing 1)
- PPM1H (protein phosphatase, Mg2+/Mn2+ dependent 1H)
- GSTA3 (glutathione S-transferase alpha 3)
- RIGI (RNA sensor RIG-I)

Set: ritodrine-4619
